CPC006 LOVO 6H-BRD-A36630025-0.35
Homo sapiens, Enrichr library LINCS L1000 Chem Pert

Set type: genes differentially expressed after treatment with a drug or compound
Resource: https://clue.io/

Up-regulated or higher (94):
- ABLIM1 (actin binding LIM protein 1)
- ADAM10 (ADAM metallopeptidase domain 10)
- ADAP2 (ArfGAP with dual PH domains 2)
- ADGRE5 (adhesion G protein-coupled receptor E5)
- AHR (aryl hydrocarbon receptor)
- ANP32A (acidic nuclear phosphoprotein 32 family member A)
- AP1M2 (adaptor related protein complex 1 subunit mu 2)
- APOE (apolipoprotein E)
- ARID5B (AT-rich interaction domain 5B)
- ARL4A (ARF like GTPase 4A)
- ASB4 (ankyrin repeat and SOCS box containing 4)
- ATG9A (autophagy related 9A)
- ATN1 (atrophin 1)
- ATXN2L (ataxin 2 like)
- BMP15 (bone morphogenetic protein 15)
- BTK (Bruton tyrosine kinase)
- C6orf62 (chromosome 6 open reading frame 62)
- CALU (calumenin)
- CAPG (capping actin protein, gelsolin like)
- CAPZA2 (capping actin protein of muscle Z-line subunit alpha 2)
- CARS1 (cysteinyl-tRNA synthetase 1)
- CBFA2T2 (CBFA2/RUNX1 partner transcriptional co-repressor 2)
- CCDC106 (coiled-coil domain containing 106)
- CCDC177 (coiled-coil domain containing 177)
- CCHCR1 (coiled-coil alpha-helical rod protein 1)
- CCKBR (cholecystokinin B receptor)
- CD40 (CD40 molecule)
- CD84 (CD84 molecule)
- CD86 (CD86 molecule)
- CDC40 (cell division cycle 40)
- CHD3 (chromodomain helicase DNA binding protein 3)
- CLEC16A (C-type lectin domain containing 16A)
- CLN8 (CLN8 transmembrane ER and ERGIC protein)
- CNOT4 (CCR4-NOT transcription complex subunit 4)
- COLGALT2 (collagen beta(1-O)galactosyltransferase 2)
- DDB2 (damage specific DNA binding protein 2)
- DGCR6L (DiGeorge syndrome critical region gene 6 like)
- DKFZP434A062 (uncharacterized LOC26102)
- DLEC1 (DLEC1 cilia and flagella associated protein)
- DR1 (down-regulator of transcription 1)
- EHD2 (EH domain containing 2)
- ELAVL2 (ELAV like RNA binding protein 2)
- ELOVL6 (ELOVL fatty acid elongase 6)
- ENC1 (ectodermal-neural cortex 1)
- ENDOU (endonuclease, poly(U) specific)
- ESYT1 (extended synaptotagmin 1)
- ETAA1 (ETAA1 activator of ATR kinase)
- FN1 (fibronectin 1)
- GAA (alpha glucosidase)
- GABRA4 (gamma-aminobutyric acid type A receptor subunit alpha4)
- GABRB3 (gamma-aminobutyric acid type A receptor subunit beta3)
- GLUL (glutamate-ammonia ligase)
- GNL3L (G protein nucleolar 3 like)
- GPR21 (G protein-coupled receptor 21)
- HDGFL3 (HDGF like 3)
- HEBP1 (heme binding protein 1)
- HRC (histidine rich calcium binding protein)
- HSPH1 (heat shock protein family H (Hsp110) member 1)
- IGHM (immunoglobulin heavy constant mu)
- IL16 (interleukin 16)
- IL6ST (interleukin 6 cytokine family signal transducer)
- INTS3 (integrator complex subunit 3)
- ITGA5 (integrin subunit alpha 5)
- ITGA6 (integrin subunit alpha 6)
- JMJD7 (jumonji domain containing 7)
- KAZALD1 (Kazal type serine peptidase inhibitor domain 1)
- KIRREL1 (kirre like nephrin family adhesion molecule 1)
- LINC00472 (long independently transcribed non-coding RNA 472)
- MAGI1 (membrane associated guanylate kinase, WW and PDZ domain containing 1)
- MAP2K2 (mitogen-activated protein kinase kinase 2)
- MELK (maternal embryonic leucine zipper kinase)
- MEST (mesoderm specific transcript)
- MTMR7 (myotubularin related protein 7)
- NCR3 (natural cytotoxicity triggering receptor 3)
- NOX4 (NADPH oxidase 4)
- NPBWR2 (neuropeptides B and W receptor 2)
- NPM1 (nucleophosmin 1)
- NR1H2 (nuclear receptor subfamily 1 group H member 2)
- NRG1 (neuregulin 1)
- NT5C (5', 3'-nucleotidase, cytosolic)
- NTRK2 (neurotrophic receptor tyrosine kinase 2)
- OAT (ornithine aminotransferase)
- P4HTM (prolyl 4-hydroxylase, transmembrane)
- PMP22 (peripheral myelin protein 22)
- RARB (retinoic acid receptor beta)
- RSU1 (Ras suppressor protein 1)
- STXBP1 (syntaxin binding protein 1)
- SYK (spleen associated tyrosine kinase)
- TCERG1 (transcription elongation regulator 1)
- TERF2IP (TERF2 interacting protein)
- TMEM59L (transmembrane protein 59 like)
- UBQLN2 (ubiquilin 2)
- WWOX (WW domain containing oxidoreductase)
- ZNF287 (zinc finger protein 287)

Down-regulated or lower (114):
ABCC6 ABCC8 ABCF3 ACSL5 ADAM28 ADAMTS2 ADRB3 AGRN AK2 AKR7A3 ALPG AMIGO2 AMT AMZ2 AP1S1 ARHGAP1 ARHGAP35 ARHGEF15 ARID4B ASB1 ASB9 ASIC2 ASS1 ATG12 ATP2C1
BRD4 BTD BTF3P11 C2CD2 CALB2 CALY CAPNS1 CAPRIN1 CCL19 CD4 CDC123 CDC14A CEACAM21 CEP170 CEP85 CIB2 CILP CKLF CLN5 COG7 COMT CRB1 CYP51A1 DAXX DICER1
DTNB DUT EDN1 EGR1 EID1 EIF2B3 ERLIN1 ERVMER34-1 ESRRA FMO2 FPGS FRMPD4 GJB5 GPLD1 GPRASP3 GRIN1 GYG2 H3C11 IGF1R ISYNA1 LDB3 LHFPL6 LINC01565 MAPKAPK5 MFNG
NOP14-AS1 NPC1 NPEPL1 NPRL2 NPTN NTRK2 NUP62 PDHX PHKG2 PKLR PLSCR2 PLXNA1 PPIL2 PPP1R14B PTPRO PXN RBM48 REEP4 RFPL2 RFX1 RPA1 RPL18 SEC22B SLC22A1 SLC29A1
SLC35F6 SLC3A2 SMNDC1 SYNGR3 TBP TEX41 TFDP1 TLR5 VAV3 WASF3 YKT6 YWHAE ZC2HC1C ZSCAN2
